Organism: Homo sapiens
Source: Enrichr library RNAseq Automatic GEO Signatures Human
Set type: genes differentially expressed between conditions of a GEO RNA-seq study

Up-regulated or higher (250):
ADAM12, TNS3, CLSTN2, STMN3, ENTPD7, PGM1, SYNPO2L, CILK1, ST3GAL5, THBS1, NT5E, CDH6, RCC2, GADD45A, ARHGDIB, UPF3B, NAMPT, COL4A1, ACAP2, LRP11, CXCL2, FMN1, TGFBI, AHNAK2, CEMIP,
CNOT6, B4GALT5, CCDC71L, CFLAR, CHD7, CDK15, ID1, PGK1, IFIT2, FLI1, MFAP2, NCEH1, SMIM13, HS2ST1, CHSY1, EDN1, CD200, TGFB1, STC1, SLC20A1, ID3, MTSS1, LGALS3, TNFRSF10B, NFE2L3,
COL1A2, FLNB, SLC16A7, GFPT1, TAGLN, AKT1S1, SLC6A9, GBP1, CDC42EP3, GAS1, TENM2, NRP2, STOM, NFKBIA, BTBD3, CCDC80, CACNG4, STING1, LDHA, DRAM1, GFPT2, PTPRJ, KDM3A, PYGL, SLC2A1,
BIRC2, NNMT, ENC1, GALNT2, EFR3B, TNFRSF1A, SFXN3, CBX5, INHBB, TMSB4X, KIRREL1, TMEM245, ANTXR1, KLF10, SF3B6, BCL3, IRS2, EFEMP1, PLAU, RCN1, SPATS2L, GRAMD2B, LAYN, FRYL, CCL2,
RNF24, NAV1, IL1RAP, SCML2, ZMYM2, PFKFB3, APOL6, AK4, LTBR, SH3PXD2A, ZMYND8, COL5A2, IRF1, DFFA, ADAM17, HSPA5, ETS1, LMO4, C1QTNF6, MAP3K14, TP53, ATP2A2, VCAM1, GJA1, ETV6,
ITGA2, TXNIP, SPCS3, MMP14, ARL4C, PSAT1, CLDN1, TMEM178B, SGPL1, PRKCE, LIFR, LOXL2, GREM1, DCP2, LRATD2, RIN2, TWIST1, ADORA2A, SERPINE2, MYL9, PAPPA, MXRA5, JADE2, SYNJ2, CAVIN2,
STAT3, VGLL4, CCN2, ICAM1, EPHA4, FNDC3B, SYNPO, IGF1R, TPBG, LHFPL2, DCLK2, MBNL2, TRAF1, EPHA2, COL6A1, CAPRIN2, LOX, TM4SF1, ADAMTS15, DNMBP, IFITM3, MYO10, LXN, SLC6A6, PTK2B,
SEMA4B, MOK, BIRC3, MAP3K7CL, PDE5A, SGK1, ERRFI1, TGFBR1, GTF3C4, LMNB1, ITGB4, EPAS1, DDR2, CD83, RELB, IGFBP3, MN1, PLAT, COL27A1, MAPK6, KRT8, ZC3HAV1L, FZD7, DCBLD1, FAP,
C1S, CH507-42P11.8, LRIG1, ADGRG6, CYP1B1, SH3GLB1, MYBL1, CXCL12, IGSF10, LATS2, GLO1, RFLNA, SLC2A3, COL6A2, PRSS23, DEPP1, ARRDC3, ZFP36L1, NTM, TGM2, KRT18, RNF38, ADGRL2, TLE4, MICAL2,
SLC38A2, RGS4, MYOF, THSD1, PPIF, PIM2, TNRC6A, DDIT4, HACD3, PTP4A1, ATXN1, ANGPTL4, CD82, CNN2, SPARC, ABCC4, SOCS3, IFIT3, SCG2, CCNA1, THBS2, TIMP3, NFKB2, IGFBP4, ELOVL5

Down-regulated or lower (250):
AAK1, ABLIM3, ADAM33, ADAMTS1, ADAMTS6, ADD3, ADM, AJUBA, AK5, ALCAM, ALDH3A2, AMD1, ANKRD13A, ANKRD13C, ANKRD33B, ANXA7, AOX1, APH1A, APOOL, ARFIP1, ARHGDIA, ARID1A, ARSI, ASAH1, ASAP1,
ASB1, ATG13, ATG5, AXL, BICC1, BMP4, BNC1, BPNT2, C22orf23, C6orf141, CA12, CBX1, CCDC50, CCDC9B, CDKN1B, CFL2, CH507-9B2.1, CHML, CHUK, CLDN11, CNN3, COL12A1, CORO1C, COX6A1, CPA4,
CRIM1, CTPS1, CYLD, DCAF16, DCBLD2, DKK1, DNAJB4, DOK5, DUSP3, DYNLL2, E2F7, ECHS1, EIF2S2, EIF4G2, EPB41L5, EPS8, ERBIN, ETNK1, F3, FAT3, FBXW11, FERMT2, FGF2, FGF7, FLNC,
FRMD4A, FXR2, FYN, G3BP2, GEM, GFRA1, GID8, GIPC1, GLCE, GLIPR2, GNPNAT1, GTF2A2, GTSE1, H1-0, H1-1, HAND2, HECTD3, HERC4, HMGA1, HOXC6, ICOSLG, IDH3B, IDS, IER5, IL11,
INKA2, IREB2, ITGA7, KANK2, KAT6A, KCTD17, KIAA1191, KIF5B, KRR1, KRT19, KRT7, L1CAM, LAMP1, LBH, LHFPL6, LHX9, LINC02693, LMAN2, LOXL1, MAP2K4, MAP3K2, MAPKAPK3, MAPRE2, MARCKS, MAVS,
MB21D2, MBOAT2, MCAM, MCM5, MCU, MFSD6, MGST1, MICALL1, MLEC, MMP1, MON1B, MRPS11, MT2A, MYO5A, MYPN, MYRF, NACAD, NCR3LG1, NDFIP2, NDUFA11, NFASC, NHSL3, NLRP1, NMT2, NPPB,
NR2F2, OAT, ODC1, OGFRL1, PAK2, PALLD, PANK3, PCDHGC3, PCNX3, PDE1C, PDPK1, PDPN, PDZD8, PGGT1B, PHF1, PHLDB2, PIK3CD, PIP5K1A, PLEC, PLEKHA3, PPP1R15A, PPP2R1B, PPP2R3A, PPT2, PRELID3B,
PRKAR1A, PSG4, QSOX1, RAB22A, RAB8B, RAD18, RANBP9, RARG, RASGRF2, RBPMS, RELCH, RHOBTB3, RIPOR2, RNF11, RNF115, RNF144B, RNF167, RPRD1B, RPS20, RRAGC, RUNX1T1, S100A16, S100A6, SAMD9, SCN9A,
SDHD, SEC22B, SEMA3B, SFT2D1, SGPP1, SH3RF1, SLC2A4RG, SLC35A4, SLC41A2, SS18, STK4, STRAP, STX2, STXBP6, SYTL2, TBC1D9, TENT4A, TES, TGFB2, TINAGL1, TKT, TMEM123, TMEM214, TMEM47, TMTC1,
TOMM6, TP53INP2, TPX2, TRAF7, TRHDE, TRIM25, TRIM58, TRNP1, TTPAL, TUBB, TUBB2A, TUBB2B, UBE3B, UBE3C, UBN1, UHMK1, USP12, VAT1, WASF2, WNT5A, YIPF6, ZBTB20, ZFHX4, ZHX1, ZNF804A

Gene set: Pi3-Kinase Endometrium Transdifferentiation Collective GSE121198 1
Study: GSE121198
